Organism: Homo sapiens
Source: Harmonizome dataset Carcinogenome Chemical Perturbation Carcinogenicity Signatures
Set type: small molecule perturbation
Association: gene-small molecule perturbation associations by differential expression of gene following small molecule perturbation
Measurement: gene expression by L1000 assay

Increased expression (25):
- PPARG (peroxisome proliferator activated receptor gamma)
- STXBP1 (syntaxin binding protein 1)
- E2F2 (E2F transcription factor 2)
- ABHD4 (abhydrolase domain containing 4, N-acyl phospholipase B)
- DNAJB2 (DnaJ heat shock protein family (Hsp40) member B2)
- GRB10 (growth factor receptor bound protein 10)
- MCUR1 (mitochondrial calcium uniporter regulator 1)
- CCNA1 (cyclin A1)
- WIF1 (Wnt inhibitory factor 1)
- TOMM34 (translocase of outer mitochondrial membrane 34)
- NUCB2 (nucleobindin 2)
- CDK19 (cyclin dependent kinase 19)
- GPN2 (GPN-loop GTPase 2)
- YIPF3 (Yip1 domain family member 3)
- PPP6R1 (protein phosphatase 6 regulatory subunit 1)
- PLEKHG5 (pleckstrin homology and RhoGEF domain containing G5)
- GPER1 (G protein-coupled estrogen receptor 1)
- TSSC4 (tumor suppressing subtransferable candidate 4)
- IL21 (interleukin 21)
- XAB2 (XPA binding protein 2)
- SLC75A1 (solute carrier family 75 member 1)
- TRMO (tRNA methyltransferase O)
- MACIR (macrophage immunometabolism regulator)
- SLC25A24 (solute carrier family 25 member 24)
- GSTM5 (glutathione S-transferase mu 5)

Decreased expression (23):
TES YARS2 CDC25B DNM1L MRPS16 HMG20B THAP11 ZMYM2 BID BASP1 SGK1 RAI14 CAPRIN2 XPO4 CIAPIN1 ALDH7A1 PIK3C2B IL4R SLC22A1 FGL1 CDK8 INTS13 PDIA6

Gene set: CRCGN015_MCF10A.TP53.M_24H:E21
n,n??=-diacetylbenzidine 11.36 um perturbation at 24 h in MCF10A.TP53.M (Carcinogenome)
